Organism: Homo sapiens
Source: Harmonizome dataset Tahoe Therapeutics Tahoe 100M Perturbation Atlas
Set type: drug perturbation
Association: gene-drug perturbation associations by differential expression of gene following drug perturbation
Measurement: gene expression by RNA-seq

Increased expression (100):
AKAP12, ACTG1, TPM3, ERRFI1, ITPR2, HSPA8, GFPT1, TPM2, KRT18, HLA-B, GBE1, ERO1A, AFF3, SRRM2, KCNMA1, EPAS1, MDGA2, SHC1, TPT1, VMP1, PGK1, FOS, P4HB, SHB, MYH9,
MT2A, COPA, LOXL2, JUN, LOC112694756, SLC2A3, INTS3, TCIM, PRKCE, FMNL2, EGR1, PFKFB3, AGAP1, GRAMD1B, ICAM1, HLA-A, C6orf62, NR4A3, EGFR, EIF4G3, SMAD3, MGAT5, MCL1, PRELID3B, DDIT3,
B2M, EEF1A1, HNRNPA1, PPP1R15A, RAB1A, WWOX, KIRREL1, UBR4, FAM13A, PLEC, PRRC2A, NCOR2, RPL37A, CEP250, CRY1, FOSB, PITPNC1, THSD4, TM4SF1, EIF1, HLA-C, APLP2, SLC9A1, STAT3, SEMA4B,
KDM6B, MEF2D, SUPT6H, STEAP3, HIVEP2, ATF6, KLF7, FNDC3B, RPL13A, APP, SIK3, ATP11A, CTTN, RPS27, CCNY, DCAF8, RRP12, STC1, MIDEAS, KMT2D, TTC28, BRD2, RPS20, DLGAP4, NACA

Decreased expression (100):
TFPI2, CALM2, HSP90AB1, VIM, PABPC1, PTMA, TOP2A, MKI67, NIPBL, SMC4, SMCHD1, PHIP, RAD51B, HSP90AA1, GNAS, CENPF, PPP2R5E, ANKRD12, XPO1, CSDE1, ACTR2, KTN1, LRPPRC, TXNRD1, GAPDH,
NAP1L1, ZFR, TAX1BP1, NUCKS1, STAT1, BBX, MYL12B, KIF5B, RBM39, TPX2, NCOR1, PUM2, CCT4, RPL5, IGF2BP3, EML4, ARID2, PTGES3, ASH1L, ZNF207, SEMA3C, PNPT1, SRGAP1, CBX3, SENP6,
ATP5F1B, CAPZA1, PAICS, SGO2, SLC25A36, TAOK1, CCND2, TBC1D5, SRP72, HNRNPK, RPS2, IGF2, CCND1, NPM1, SP3, ARL6IP1, TAS2R14, TNRC6B, CCT8, CSE1L, ADGRG6, CLTC, RPS24, RPLP0, USP34,
SYNE2, VCL, IPO7, PNRC1, ANLN, CENPE, TUBA1B, EIF2AK2, DLGAP5, SEPTIN7, NUP153, EIF4G2, SBF2, HNRNPU, DDX27, PPP6R3, FBXO11, WBP11, HSPD1, SBNO1, ANP32E, ASPM, SMARCC1, NUP155, MKLN1

Gene list: Raltitrexed_NCI-H23
Raltitrexed perturbation in NCI-H23 cell line (Tahoe Therapeutics)
